# CPC009 A375 6H-etodolac-10.0

Organism: Homo sapiens
Source: Enrichr library LINCS L1000 Chem Pert
Set type: genes differentially expressed after treatment with a drug or compound
Resource: https://clue.io/

Up-regulated or higher (30):
- ARID4B (AT-rich interaction domain 4B)
- ASB4 (ankyrin repeat and SOCS box containing 4)
- ATP6V0E1 (ATPase H+ transporting V0 subunit e1)
- BRD3OS (BRD3 opposite strand)
- CLCNKB (chloride voltage-gated channel Kb)
- CUL9 (cullin 9)
- CYP1A2 (cytochrome P450 family 1 subfamily A member 2)
- DEFB1 (defensin beta 1)
- FAM234B (family with sequence similarity 234 member B)
- HUNK (hormonally up-regulated Neu-associated kinase)
- HUS1 (HUS1 checkpoint clamp component)
- IGF1R (insulin like growth factor 1 receptor)
- IL6ST (interleukin 6 cytokine family signal transducer)
- INPP5B (inositol polyphosphate-5-phosphatase B)
- IQGAP1 (IQ motif containing GTPase activating protein 1)
- IQSEC3 (IQ motif and Sec7 domain ArfGEF 3)
- ITGBL1 (integrin subunit beta like 1)
- KCNJ16 (potassium inwardly rectifying channel subfamily J member 16)
- NUDT18 (nudix hydrolase 18)
- PGM5 (phosphoglucomutase 5)
- PLPP1 (phospholipid phosphatase 1)
- PPP1CA (protein phosphatase 1 catalytic subunit alpha)
- PRAF2 (PRA1 domain family member 2)
- PRAMEF11 (PRAME family member 11)
- PSORS1C2 (psoriasis susceptibility 1 candidate 2)
- TBC1D1 (TBC1 domain family member 1)
- TCF3 (transcription factor 3)
- TMEM161A (transmembrane protein 161A)
- TNK2 (tyrosine kinase non receptor 2)
- WASHC3 (WASH complex subunit 3)

Down-regulated or lower (43):
- ARHGAP35 (Rho GTPase activating protein 35)
- ABCF3 (ATP binding cassette subfamily F member 3)
- SLC25A16 (solute carrier family 25 member 16)
- BNC2 (basonuclin zinc finger protein 2)
- BCR (BCR activator of RhoGEF and GTPase)
- IGL (immunoglobulin lambda locus)
- DHRS2 (dehydrogenase/reductase 2)
- DNAJC9 (DnaJ heat shock protein family (Hsp40) member C9)
- BNC1 (basonuclin zinc finger protein 1)
- LINC00574 (long independently transcribed non-coding RNA 574)
- CPNE6 (copine 6)
- ADAMTS12 (ADAM metallopeptidase with thrombospondin type 1 motif 12)
- DNAJC4 (DnaJ heat shock protein family (Hsp40) member C4)
- BCL7A (BAF chromatin remodeling complex subunit BCL7A)
- COBLL1 (cordon-bleu WH2 repeat protein like 1)
- DICER1 (dicer 1, ribonuclease III)
- COL8A1 (collagen type VIII alpha 1 chain)
- AP1M2 (adaptor related protein complex 1 subunit mu 2)
- NMT1 (N-myristoyltransferase 1)
- CAPRIN2 (caprin family member 2)
- ESRP2 (epithelial splicing regulatory protein 2)
- DFFB (DNA fragmentation factor subunit beta)
- CAPN1 (calpain 1)
- COMT (catechol-O-methyltransferase)
- CLCN7 (Cl-/H+ antiporter 7)
- PPIG (peptidylprolyl isomerase G)
- DCAF6 (DDB1 and CUL4 associated factor 6)
- QTMAN (queuosine-tRNA mannosyltransferase)
- EIF1B (eukaryotic translation initiation factor 1B)
- TMEM259 (transmembrane protein 259)
- REX1BD (required for excision 1-B domain containing)
- CORIN (corin, serine peptidase)
- DPT (dermatopontin)
- ESS2 (ess-2 spliceosome associated protein)
- CSPG4 (chondroitin sulfate proteoglycan 4)
- CRHR2 (corticotropin releasing hormone receptor 2)
- F11R (F11 receptor)
- ESRRA (estrogen related receptor alpha)
- ENPP1 (ectonucleotide pyrophosphatase/phosphodiesterase 1)
- BUB1 (BUB1 mitotic checkpoint serine/threonine kinase)
- EPRS1 (glutamyl-prolyl-tRNA synthetase 1)
- ATXN7L1 (ataxin 7 like 1)
- RAD9A (RAD9 checkpoint clamp component A)
